Organism: Homo sapiens
Source: Harmonizome dataset LINCS L1000 CMAP CRISPR Knockout Consensus Signatures
Set type: gene perturbation
Association: gene-gene associations by differential expression of gene A following perturbation of gene B
Measurement: gene expression by L1000 assay

Increased expression (250):
BAMBI, MMP7, HSPA1A, PBX1, S100A8, GPM6B, DNAJC12, TIMP1, XIC, FCGBP, AQP3, CTBP2, APOD, TRIB2, IRS2, MLPH, PRUNE2, IFI27, SEMA4C, SPRED2, WDR7, H2BC5, SORBS1, NPAS2, MEN1,
CDH1, LXN, TFPI, IKZF1, CA12, KRT13, ADD3, AMIGO2, PAPSS2, CRELD2, DENND2D, ITM2C, C14orf132, MAOB, SLPI, NLGN4X, CLU, PITPNC1, SLC5A6, SEMA5A, HERC6, GREB1, SLC26A2, ID4, NRCAM,
SRC, TSPO, LGALS3BP, TSC22D1, IL7R, SCG5, HSPB1, SCGB2A1, LMBRD1, KRT19, IGFBP2, SEMA3C, CSRP1, PDGFRL, ABCA8, TUBA1A, PNRC1, PRKAR2B, DLK1, L1CAM, CLDN3, AKR1C3, STK10, TDP2, CRABP2,
KYNU, QPRT, GABRP, ISG20, HTRA1, BHLHE41, VLDLR, OLFM1, PLIN2, COQ8A, PDE8B, CHST15, CYBA, C1orf115, CRYBG1, GUSB, FXYD3, REG3A, MB, PDLIM3, H1-2, MEIS2, TRAF3IP2, NSG1, MVP,
CRABP1, ELF3, ISYNA1, KLF5, FAIM, C7, CELSR2, SLC24A3, LINC00623, NPTX2, HSPA2, GPRC5B, CX3CL1, BAX, H2AC6, CDK19, SLC1A1, UBA1, RASSF2, ROBO1, FLOT1, AKR1C2, SLC16A4, SLC25A13, CYRIA,
PIR, HACD3, BTG1, GNAS, PON2, NPY1R, EHD3, KMO, MDK, PIK3C2B, VWA5A, BTG2, DENND1B, USP11, MSRB2, PTEN, RAP1GAP, NRIP1, NKX2-2, ELAPOR1, ELF1, RAB29, MREG, NUDT9, CD74,
AUTS2, PADI2, JADE3, SELENBP1, TNFSF10, BAZ2B, TST, MFGE8, SEZ6L2, ADAMDEC1, FABP7, SLC27A3, CDC42EP4, SLC67A1, PFKM, SST, SPRR3, NEBL, CEACAM1, HECA, IPO13, TCIM, SP110, NEDD9, DCHS1,
BDH2, BTK, CAST, SWAP70, YPEL5, MYBPC1, CYP1B1, H2AC8, GNG11, FKBP11, MPDZ, CASP1, STX8, PPP2R2B, DDIT4, SVIL, MME, TLK2, HLA-DRA, ELF5, EEF1A2, TLR4, MAGED2, PPP1R1A, DDX11,
PSMB8, SAT1, MAOA, LUM, CARMIL1, G6PD, HNMT, DGKZ, TCEAL2, DEFA5, MGP, OLFM4, GPM6A, CNR1, ZFP36L1, SNCA, AKR1C1, TLE5, RAB13, PCSK1, LY75, SHTN1, CTSF, SPINK1, OAS1,
INSM1, CD58, RHOC, PACSIN2, LRP4, BCL2A1, GAS1, XPNPEP1, TXNIP, ITGAE, DUSP3, ACADVL, FLOT2, DDR2, RARRES1, PIK3CD, RGS19, ZNF423, GSPT2, MCTP1, ZHX2, CXCL6, DIP2C, ABCB1, GSTZ1

Decreased expression (249):
RPS4Y1, RGCC, CXCR4, CA2, G0S2, NFATC3, INHBA, ODC1, SIRT3, FST, OXA1L, ANXA5, NPM3, ZEB1, CXCL2, PSMD10, DKK1, MICAL2, RIOX2, HHEX, CCN2, TSPAN5, SPATS2L, CXCL9, ITGA6,
APOA2, CD69, STC2, AGT, CXCL8, CNN3, ANOS1, TYMS, ACSL1, CST6, HSPA4L, DSE, CCL4, OSBPL3, TUBB6, ALDH1A3, VSNL1, PAK1, CXCL10, SDC2, CTSV, IL1B, FGFR1, KDM5D, TGFBI,
ASNS, AHSG, PAICS, ADM, DYNLL1, SLBP, PHACTR2, PRPS1, PXDN, ARL4A, RHOA, MAD2L1, COTL1, SH3BP4, LOXL2, COL5A1, IMPA2, MMP1, FOSL1, EREG, HOXB6, LOX, CCP110, EIF1AY, MIR22HG,
HP, GADD45G, MXRA7, SERPINH1, RANBP1, FOXD1, NPR3, RGS2, CLGN, FAM216A, ETS2, CCNA2, ACTA2, ACOT7, NR4A2, ZNF211, NUSAP1, LRRC59, PLS3, RBPJ, CCDC86, PLK2, ORM1, STOM, ABCE1,
TIMM9, ITGBL1, OSR2, TMEM267, UBE2N, RPA3, ACO1, ZBTB18, HIGD1A, CDCA4, PRMT5, BIRC5, POSTN, PLAU, BGN, THAP9-AS1, GRPEL1, AGPAT5, ELN, SRP72, NAV3, MET, SRM, F2R, CDKN3,
PCP4, TRAM2, ARHGEF10, RPS5, IPO5, POLE3, CRYBG3, FGFR3, HBEGF, S100A2, PHB1, HOPX, SERPINF2, CDC42EP3, IFRD2, CITED2, FGF13, COL11A1, ADRB2, NID2, NHS, ITIH2, POLR2D, C4BPB, CHPT1,
MED28, IFT57, ARHGDIB, CHP1, EPB41L4B, RACGAP1, SMCHD1, ARL5A, PPAT, CETN2, TFRC, MORC4, AIMP2, SNTB1, PRPF4, SEPTIN11, TYRP1, EGR2, APOB, CLDND1, THAP12, ALDH2, LCE2B, TPSAB1, ESM1,
PTGER3, LOXL1, LGALS1, ENPP2, TMEM204, UAP1, PSAT1, NCOA4, TACC3, CLDN1, AOPEP, SPINK2, GGH, SUB1, CLNS1A, POLD2, CDSN, ANGPT1, PGC, CTSG, PSMB5, MAF, IGHMBP2, RFC5, ZNF551,
SEH1L, CCL18, MAN2A1, PPP4R1, DUSP14, ID3, COL15A1, LRRC17, COL4A1, F5, SLC25A32, PNO1, SLC7A6, SDHAF3, SLC31A2, SFTPB, OTUD3, BRIX1, GSPT1, RRS1, NDUFAF4, EZH2, APOH, MDFIC, NME1,
MICALL1, SCGB1A1, SERPINC1, H2AZ2, UCHL1, CTNNAL1, SHMT2, DCTN3, KCTD5, CNTN1, LGALS2, TCN1, GPX3, SERPIND1, GTF2A2, CEBPA, TUBG1, NREP, ENOPH1, GPR37, TMEM38B, SLC6A3, THY1, CNPY3

Set: RAC1
ras-related C3 botulinum toxin substrate 1 (rho family, small GTP binding protein Rac1). The protein encoded by this gene is a GTPase which belongs to the RAS superfamily of small GTP-binding proteins. Members of this superfamily appear to regulate a diverse array of cellular events, including the control of cell growth, cytoskeletal reorganization, and the activation of protein kinases. Two transcript variants encoding different isoforms have been found for this gene. [provided by RefSeq, Mar 2009] (NCBI Entrez Gene Database, 5879)
Link: https://ncbi.nlm.nih.gov/gene/5879
